Organism: Homo sapiens
Source: Enrichr library LINCS L1000 Chem Pert
Set type: genes differentially expressed after treatment with a drug or compound
Resource: https://clue.io/

Up-regulated or higher (32):
BAMBI, ABCA8, NTS, AKR1C1, TSKU, LGALS3BP, SELENBP1, TPD52L1, PROS1, ADD3, SLC12A2, FXYD3, FGG, CD44, IGL, EPHX1, CEACAM6, FGFR2, AQP3, PTGS2, TMEM47, CFD, AKR1C2, SLPI, CA12,
TNFSF10, LXN, AKR1C3, PAPSS2, PDGFRA, KCNJ2, RAP1GAP

Down-regulated or lower (16):
ANXA3 CCL2 CCN1 CFLAR COL5A1 FOSL1 G0S2 INHBA LGALS1 LTF PHLDA1 RAD23B SERPINE1 THBS1 TPM1 UAP1

Gene list: LJP008 A549 24H-dasatinib-0.04
